Organism: Homo sapiens
Source: Enrichr library LINCS L1000 Chem Pert
Set type: genes differentially expressed after treatment with a drug or compound
Resource: https://clue.io/

Up-regulated or higher (88):
- AAGAB (alpha and gamma adaptin binding protein)
- ACOX1 (acyl-CoA oxidase 1)
- ADAMTS8 (ADAM metallopeptidase with thrombospondin type 1 motif 8)
- ALDH9A1 (aldehyde dehydrogenase 9 family member A1)
- AP1S1 (adaptor related protein complex 1 subunit sigma 1)
- APOE (apolipoprotein E)
- APOOL (apolipoprotein O like)
- ARG2 (arginase 2)
- ARID4B (AT-rich interaction domain 4B)
- ATAD2 (ATPase family AAA domain containing 2)
- ATXN10 (ataxin 10)
- AVEN (apoptosis and caspase activation inhibitor)
- B4GALT4 (beta-1,4-galactosyltransferase 4)
- BCAR3 (BCAR3 adaptor protein, NSP family member)
- BCL7C (BAF chromatin remodeling complex subunit BCL7C)
- BRD3OS (BRD3 opposite strand)
- C2CD2L (C2CD2 like)
- CACNB1 (calcium voltage-gated channel auxiliary subunit beta 1)
- CASC3 (CASC3 exon junction complex subunit)
- CCNA1 (cyclin A1)
- CCNB1 (cyclin B1)
- CEP68 (centrosomal protein 68)
- CLEC1B (C-type lectin domain family 1 member B)
- CLU (clusterin)
- CNNM3 (cyclin and CBS domain divalent metal cation transport mediator 3)
- COPS7B (COP9 signalosome subunit 7B)
- COPS8 (COP9 signalosome subunit 8)
- CPED1 (cadherin like and PC-esterase domain containing 1)
- CPOX (coproporphyrinogen oxidase)
- DICER1 (dicer 1, ribonuclease III)
- DNM1L (dynamin 1L)
- DYRK4 (dual specificity tyrosine phosphorylation regulated kinase 4)
- ELK1 (ETS transcription factor ELK1)
- EMG1 (EMG1 N1-specific pseudouridine methyltransferase)
- ENSA (endosulfine alpha)
- FAM182B (family with sequence similarity 182 member B)
- FAM234B (family with sequence similarity 234 member B)
- FBXO24 (F-box protein 24)
- GABBR1 (gamma-aminobutyric acid type B receptor subunit 1)
- GADD45A (growth arrest and DNA damage inducible alpha)
- H2BC8 (H2B clustered histone 8)
- HTR5A (5-hydroxytryptamine receptor 5A)
- IDH3G (isocitrate dehydrogenase (NAD(+)) 3 non-catalytic subunit gamma)
- IL13RA1 (interleukin 13 receptor subunit alpha 1)
- IL16 (interleukin 16)
- IL22RA1 (interleukin 22 receptor subunit alpha 1)
- JMJD7 (jumonji domain containing 7)
- KAT7 (lysine acetyltransferase 7)
- KBTBD11 (kelch repeat and BTB domain containing 11)
- KHDRBS3 (KH RNA binding domain containing, signal transduction associated 3)
- LHX1 (LIM homeobox 1)
- LMO4 (LIM domain only 4)
- LOX (lysyl oxidase)
- LTBP4 (latent transforming growth factor beta binding protein 4)
- MAP3K4 (mitogen-activated protein kinase kinase kinase 4)
- MARS1 (methionyl-tRNA synthetase 1)
- MELK (maternal embryonic leucine zipper kinase)
- MIA2 (MIA SH3 domain ER export factor 2)
- MSX1 (msh homeobox 1)
- MTERF3 (mitochondrial transcription termination factor 3)
- NEU2 (neuraminidase 2)
- NR0B1 (nuclear receptor subfamily 0 group B member 1)
- NR0B2 (nuclear receptor subfamily 0 group B member 2)
- OGFRL1 (opioid growth factor receptor like 1)
- PKLR (pyruvate kinase L/R)
- PROS1 (protein S)
- PRY (PTPN13 like Y-linked)
- REEP4 (receptor accessory protein 4)
- RENBP (renin binding protein)
- SLC27A3 (solute carrier family 27 member 3)
- TAF1D (TATA-box binding protein associated factor, RNA polymerase I subunit D)
- TCTN3 (tectonic family member 3)
- TERF2IP (TERF2 interacting protein)
- TM4SF1 (transmembrane 4 L six family member 1)
- ZNF783 (zinc finger protein 783)
- ZNF787 (zinc finger protein 787)
- ZNF79 (zinc finger protein 79)
- ZNF821 (zinc finger protein 821)
- ZNF91 (zinc finger protein 91)
- ZNHIT2 (zinc finger HIT-type containing 2)
- ZNHIT3 (zinc finger HIT-type containing 3)
- ZNHIT6 (zinc finger HIT-type containing 6)
- ZPBP (zona pellucida binding protein)
- ZRSR2 (zinc finger CCCH-type, RNA binding motif and serine/arginine rich 2)
- ZSCAN12 (zinc finger and SCAN domain containing 12)
- ZSCAN16 (zinc finger and SCAN domain containing 16)
- ZYX (zyxin)
- ZZEF1 (zinc finger ZZ-type and EF-hand domain containing 1)

Down-regulated or lower (80):
- AASDHPPT (aminoadipate-semialdehyde dehydrogenase-phosphopantetheinyl transferase)
- ACAA1 (acetyl-CoA acyltransferase 1)
- ACSBG1 (acyl-CoA synthetase bubblegum family member 1)
- ADD3 (adducin 3)
- AKR1C1 (aldo-keto reductase family 1 member C1)
- ALMS1 (ALMS1 centrosome and basal body associated protein)
- ALX3 (ALX homeobox 3)
- ARHGAP25 (Rho GTPase activating protein 25)
- ARHGEF3 (Rho guanine nucleotide exchange factor 3)
- ASIC2 (acid sensing ion channel subunit 2)
- ASMT (acetylserotonin O-methyltransferase)
- ATG2A (autophagy related 2A)
- ATP2A3 (ATPase sarcoplasmic/endoplasmic reticulum Ca2+ transporting 3)
- ATP2C1 (ATPase secretory pathway Ca2+ transporting 1)
- ATP4B (ATPase H+/K+ transporting subunit beta)
- ATP6V1C1 (ATPase H+ transporting V1 subunit C1)
- ATP6V1E1 (ATPase H+ transporting V1 subunit E1)
- BTD (biotinidase)
- CACNB3 (calcium voltage-gated channel auxiliary subunit beta 3)
- CACNG2 (calcium voltage-gated channel auxiliary subunit gamma 2)
- CASP3 (caspase 3)
- CCDC186 (coiled-coil domain containing 186)
- CCDC28B (coiled-coil domain containing 28B)
- CCNF (cyclin F)
- CD84 (CD84 molecule)
- CDC14B (cell division cycle 14B)
- CDH2 (cadherin 2)
- CDK10 (cyclin dependent kinase 10)
- CEP43 (centrosomal protein 43)
- CEP57 (centrosomal protein 57)
- CISD1 (CDGSH iron sulfur domain 1)
- CRIM1 (cysteine rich transmembrane BMP regulator 1)
- CTSE (cathepsin E)
- CYP4F11 (cytochrome P450 family 4 subfamily F member 11)
- DDX3X (DEAD-box helicase 3 X-linked)
- DHRS2 (dehydrogenase/reductase 2)
- DNAH17 (dynein axonemal heavy chain 17)
- DNAJC4 (DnaJ heat shock protein family (Hsp40) member C4)
- DPYD (dihydropyrimidine dehydrogenase)
- ECEL1 (endothelin converting enzyme like 1)
- EIF4EBP1 (eukaryotic translation initiation factor 4E binding protein 1)
- FAM149B1 (family with sequence similarity 149 member B1)
- FAM222B (family with sequence similarity 222 member B)
- FFAR3 (free fatty acid receptor 3)
- FGA (fibrinogen alpha chain)
- FHL2 (four and a half LIM domains 2)
- FKBP4 (FKBP prolyl isomerase 4)
- FOS (Fos proto-oncogene, AP-1 transcription factor subunit)
- GCAT (glycine C-acetyltransferase)
- GDPD5 (glycerophosphodiester phosphodiesterase domain containing 5)
- GNG11 (G protein subunit gamma 11)
- GPAA1 (glycosylphosphatidylinositol anchor attachment 1)
- GYG2 (glycogenin 2)
- H3C8 (H3 clustered histone 8)
- HDGFL3 (HDGF like 3)
- HLF (HLF transcription factor, PAR bZIP family member)
- JMJD6 (jumonji domain containing 6, arginine demethylase and lysine hydroxylase)
- KDELR2 (KDEL endoplasmic reticulum protein retention receptor 2)
- KLF3-AS1 (KLF3 antisense RNA 1)
- KLHL25 (kelch like family member 25)
- KRT16 (keratin 16)
- LAG3 (lymphocyte activating 3)
- LIPA (lipase A, lysosomal acid type)
- LYRM1 (LYR motif containing 1)
- NRP1 (neuropilin 1)
- NUSAP1 (nucleolar and spindle associated protein 1)
- PCM1 (pericentriolar material 1)
- PSMD10 (proteasome 26S subunit, non-ATPase 10)
- PUM2 (pumilio RNA binding family member 2)
- RFX5 (regulatory factor X5)
- RUVBL1 (RuvB like AAA ATPase 1)
- SGF29 (SAGA complex associated factor 29)
- SH3BP5 (SH3 domain binding protein 5)
- SPAG7 (sperm associated antigen 7)
- TBP (TATA-box binding protein)
- TIMM9 (translocase of inner mitochondrial membrane 9)
- USP14 (ubiquitin specific peptidase 14)
- ZBTB35 (zinc finger and BTB domain containing 35)
- ZSCAN18 (zinc finger and SCAN domain containing 18)
- ZSCAN2 (zinc finger and SCAN domain containing 2)

Gene list: CPC006 SW480 6H-vorinostat-10.0
